Perturbed factor: STAT3 (DataSet_03_258)
Species: Homo sapiens
Database: KnockTF
Method: differential expression after knockdown or knockout of a transcription factor or cofactor; direction is not given

Most changed genes, in the source's order (500):
CLCA1, DEFA5, OTX1, PHOX2B, BEX5, KRT6A, HOXA7, LHX9, HOXA5, KRT17, HOXC9, GHRL, ZNF350, KRT5, KRT6B, KRT14, LGALS14, GCG, HOXB8, HOXB9, HOXC4, AOC1, HOXA4, S100A6, C17orf78,
HAVCR1, SPRR1B, DEFA6, MT1M, DMBX1, HOXC8, HOXC6, HOXB5, HOXA6, TFAP2D, HOXB6, LHX2, ASPG, NR2E1, EMX2, HOXC10, KRT16P2, CNPY1, MSR1, S100A8, REG3A, ZSCAN5A, ALOX15B, FOXF1, HOXB4,
APOBEC1, RNASE6, F2, TLX1NB, TIMD4, OTX2, EMX2OS, LIPC, CYP2B6, SPRR3, S100A9, FGL1, GCNT3, FLJ45983, SLC52A3, ARG1, BTBD16, BARHL1, HOXB7, CRYZ, NR1H4, TMEM176B, AQP12A, CEACAM3, MLN,
LOC150568, DMRTA2, CP, CD8B, HMGCS2, SERPIND1, LOC401022, CEACAM5, RSPO1, AGR3, SPIB, CDH17, POU2AF2, SLC30A8, TAL2, SCEL, GPA33, HOXD3, DAPL1, KIF12, OR51E2, SYK, GUCY2C, LGALS4, NOSTRIN,
FOXD2, PPARG, RPRML, ITGB2, CA7, GALP, NAT2, LPAR5, ISX, TRIM58, EPHA5, CALCR, HPN, NANOG, ANO9, LOC100240735, KRT4, CRH, LOC285740, LOC440335, IRX4, REN, TMEM176A, TNFRSF11A, ACSM3,
SERPINA4, LCK, OAS1, PTH2, ANKS4B, TRH, LGALS2, SLC17A4, CLRN3, CFI, AGT, COL6A6, ARL14, SLC51A, TMC5, LOC386758, DENND2D, HSD17B2, GOLT1A, SLC13A4, PTPRR, ASGR2, CNGA1, AMBP, CNTN2,
MIAT, PLEK2, ELF3, SPOCD1, TSPAN8, TJP3, SPRR2A, SLC44A4, SLC2A9, LRG1, TMEM61, FHL2, TM4SF4, GPX2, HHLA2, GBP3, FEZF2, ADGRG7, MUSTN1, MYOM3, TEK, HLA-DQB2, TSPAN1, MUC13, GREB1L,
LMO1, ANXA13, LORICRIN, CFB, DSG2, CDX2, PAR1, PMCH, NR1I2, EGFEM1P, C4B, FRK, A1CF, CEACAM1, GJB1, HERC2P4, POF1B, KLF5, ALDH1L1, LRRC19, GNG8, C1QL2, LY75, DUOXA2, AOAH,
BLID, RAB25, ONECUT1, FCGBP, MEP1A, SULT1B1, FCGR2A, CELA3B, GUCY2F, NLRP2, HLA-DQB1, EOMES, CA9, LOC401127, GATA2, EN1, GPR160, PDLIM1, ANXA3, MYO7B, PLA2G12B, CRYGC, PRR15L, CALML5, LOC100131366,
CYP2S1, RFX6, STH, SOX1, SLC44A3, LY6E, ZBED2, SLCO2B1, CYP26B1, SLC39A4, FOXA3, TNFSF10, ZNF750, IHH, TINAG, VIL1, SACK1F, ANXA4, CDC50B, ISLR2, SERPINB1, TNFSF13, IL22RA1, NPPB, HYMAI,
JAML, ALOX5, HOXA9, USH1C, SERPINA5, ST6GALNAC1, SPATA8, MAB21L1, IGFBPL1, REG3G, LOC283731, AGTR1, GALNT5, ACADS, ANG, SOD3, ZNF441, TMPRSS4, IL18, ADGRG6, PRSS16, DMBT1, HKDC1, KLK12, HNMT,
PLS1, MT1G, C6orf141, CHMP4C, TMEM92, IYD, PARM1, SRL, NTNG2, HLA-DRB1, PROC, DSG3, SCIN, GDAP1, TAL1, TRABD2A, KRT1, CLDN7, CAPN12, TMPRSS2, MISP, SKAP2, EPHX4, MPZL2, LOC100144602,
ABCA12, HLA-DRB5, DLX5, EPHA1, FRRS1, MIR155HG, HEPACAM2, TMEM139, CLDN5, NR5A2, MMRN1, NAAA, NCMAP, TMBIM1, GALNT3, CEACAM7, GATA3, THSD7A, CDCP1, FA2H, CD68, PROCR, PAQR5, PLAC8, APOBEC3C,
EBI3, DPP4, GIPC2, FOXN4, PPP1R1B, SLC22A9, SH2D3A, CDK10, LOC157627, TBX3, SPINT1, SIX2, ATP8B1, PLLP, FADS6, MYO1A, FUT2, PIK3R3, RNF128, LOC441204, PCDHA6, AGMAT, BMP4, LOC389043, TTC39A,
FXYD5, HSBP1L1, EFNA1, GBP2, STXBP2, TRIM15, ADCYAP1, CRX, TFAP2B, CRB3, B3GNT3, POU3F2, RPL23AP32, LIPH, ERBB3, CALML4, KCNN4, LYPD5, DUOX2, MGLL, ANXA8L1, CYBA, F10, CRYBA1, KCNE3,
ODAM, TF, AP1M2, ERC2-IT1, SPRR2E, TAS2R30, SLC39A5, FXYD3, IKZF1, ZNF572, ALX4, PTF1A, EPS8L3, NEUROG2, PF4, FOXD2-AS1, CATSPERB, ARHGAP45, EPAS1, KPNA7, SLC51B, TMEM37, IRX3, ATP2C2, MACF1,
KRTCAP3, ZFHX4, TAS2R19, KRT16, GFAP, GPAT3, ABCC3, MT1E, TMC4, NR0B2, RBM47, LAPTM5, JUNB, SLC38A5, SKIDA1, MELTF, AFM, DCC, PTK6, STBD1, LOC100190986, SP6, BCL2L14, TOR4A, PTGER2,
NKX6-2, FAM3B, C2CD4A, PLEKHG6, FMO1, ADH1C, CBLN2, APOL6, SPACA4, FOS, HGD, XK, GLTPD2, KRT6C, PADI1, FSIP2, SLC27A2, ATP12A, CASP8, ANGPTL7, PCDHA3, PLP2, MN1, C4orf17, TFAP2A,
GSTO2, PRL, ENTPD8, POU3F3, SKAP1, SERPINA6, C1orf210, ANXA10, KDF1, C1QL4, POU3F4, ALDH1A1, PHLDA2, GPR35, PTGER3, ST8SIA6, B3GALT5, CBLC, CD9, NT5E, SHOX2, ZFHX2, VCX2, CLDN1, ADH1A,
ARHGEF38, NR2E3, IGFBP3, ATP10A, TMEM144, PTPRB, FCGRT, NHERF4, CDH1, WNT2B, KLK1, RNASE4, B2M, LAD1, FEZF1, HTATIP2, MTTP, DMKN, NQO1, BNIP5, CRNDE, SLC3A1, PKP3, CTSH, CLDN23
